Set: Proteins pdz hpv alpha risk, PMC4810129 (Table2)
Species: Homo sapiens
Database: Enrichr library Table Mining of CRISPR Studies
Study: PMC4810129
Set type: hits from tables of published CRISPR screens

Genes (14):
- DLG1 (discs large MAGUK scaffold protein 1)
- DLG4 (discs large MAGUK scaffold protein 4)
- GIPC1 (GIPC PDZ domain containing family member 1)
- GOPC (golgi associated PDZ and coiled-coil motif containing)
- MPDZ (multiple PDZ domain crumbs cell polarity complex component)
- NHERF1 (NHERF family PDZ scaffold protein 1)
- PARD3 (par-3 family cell polarity regulator)
- PATJ (PATJ crumbs cell polarity complex component)
- PDZRN3 (PDZ domain containing ring finger 3)
- PTPN13 (protein tyrosine phosphatase non-receptor type 13)
- PTPN3 (protein tyrosine phosphatase non-receptor type 3)
- SCRIB (scribble planar cell polarity protein)
- SDCBP2 (syndecan binding protein 2)
- TAX1BP3 (Tax1 binding protein 3)
